Organism: Homo sapiens
Source: Harmonizome dataset LINCS L1000 CMAP Chemical Perturbation Consensus Signatures
Set type: small molecule perturbation
Association: gene-small molecule associations by differential expression of gene following small molecule perturbation
Measurement: gene expression by L1000 assay

Increased expression (211):
SERTAD3 SCGB2A1 CDKL2 F3 AQP1 APOH KLHL11 ILRUN DNASE1L3 LAGE3 DPT HSDL2 CKS2 IL16 TGM3 GABRA3 ANKHD1 RNASE1 PCDH7 C4BPA IGFBP2 ADRB2 NDUFA8 TRH PARD6B
CYP2E1 RNF141 HLA-DOB CSNK2B HOXA5 NAPG LDHA CCR5 LGMN PSTPIP2 MPPED1 HBB COX7A1 USP39 HSD17B8 SELENOP FAM107A TLL2 HCCS LSAMP HOXA1 AHSG TMEM9B ALB MARCHF1
OLFM1 WDR41 RBM15 TRAPPC6A CD38 ATP6V0E1 GMPS CTF1 SLPI SCGB1D2 ITIH3 WNT11 F8 DCTN3 MPPE1 KNG1 PPID TMEM183A FUT1 PDE7B ITIH1 SYT13 PCMT1 ARK2N AOC1
NME8 SPANXD PSMB7 C8B SERPIND1 MT1M C3AR1 RTF2 TRAK2 DCUN1D4 FBLN5 EDA2R ORM1 HSPB6 ITIH2 CD19 MYL2 GCA FTH1 EPHX1 SLC15A2 SERPINF1 SH3BGR AGT ACTN3
PEX13 BAG4 C7 FMO2 MCUR1 ADH1B CEACAM1 ICA1 ACSL5 MYOZ1 ELF3 MFAP4 SLC2A8 DYNC1LI1 RNF125 HSPB8 RCAN2 OSBPL11 PTGDS COXFA4 PSMG2 PSMA2 FBXO2 RFWD3 EIF4EBP2
IL18R1 ANKRD2 ADH5 HAMP CPAP CFD YTHDF2 TFR2 WFDC1 HOXA2 PSMB1 CYP2C9 CRP SOX17 ZNF24 EMILIN2 PPIG CHIA TMEM176A MRPL11 LMTK2 RARRES2 CLEC10A ASCC3 F2
SLC25A20 CCNE1 ELP3 MYH4 DCTN5 DCLRE1A NXF3 FGL1 SNX6 GATA1 CPN2 PIAS2 OLFML3 ATP2A3 GABRP MYOM1 LSM1 KIAA0232 CRABP2 EPCAM VTCN1 ASPA RAP2B GLRX2 BIRC5
HOXA4 H1-4 LHFPL6 UBE2W USP46 SLN CLINT1 GALNT3 CKMT2 ADAMTS2 CPB2 SERPINC1 GAD1 PRKACA CR1 FBLN1 F13A1 AAMDC GMPR CST7 CKM PLG CIT RMC1 VAMP3
ANGPTL3 DLX5 MXD1 CSF3 PCDHGA9 CLEC1B TMOD1 AMBP COMMD9 TMSB10 POLB

Decreased expression (242):
PIGB, IVD, PDLIM4, GSTZ1, QTRT1, GNE, HTN3, H1-0, CASD1, FXYD2, AKT3, TLE1, KRI1, SHFL, FANCL, DET1, CNTLN, MTMR11, PPCDC, METTL25B, NETO2, NAP1L3, SDR39U1, ZMIZ1, RBM41,
TOGARAM1, KLHL4, MLH3, NBEA, TCEAL9, CSNK1E, USP3, YARS2, GNL3, RBM28, HAPLN1, UGGT2, DOCK4, ACTR3B, SYNJ2BP, ZZZ3, INTS13, SULT1E1, DUSP4, MPG, MLF2, FLVCR2, TAF6, DSG2, ZC3H7A,
DNASE2B, SLC25A6, ZNF202, SAMD4A, WASF3, RHOT2, DZANK1, CEP290, SYNJ2, CD28, PRKRIP1, RHBDF1, CENPBD2P, DTWD1, ENO2, ALG13, TRPC1, INTS11, LONP1, EPHB4, ANKH, TMED3, TRIOBP, NSUN5P1, INTS3,
RGS5, LRRC14, POMGNT1, TMEM135, TTC31, ANTKMT, BRD7P3, THSD7A, GGA1, WHRN, SNHG14, RPGRIP1L, MAK, GREM1, HTN1, TTLL3, BBIP1, KCNN2, ODAM, SLC25A13, MYO1E, DTX2, XPO6, CARD10, APRT,
NAT9, TELO2, RASA1, POLR3E, ZNF133, FABP2, RAI14, PIN1, RBCK1, TSPAN4, SPRED2, OPN3, TBC1D8B, RPS2, JMJD1C, PGGHG, AASS, NUBP2, PCNX4, UBE3C, MYO5C, ING4, SNRPA1, TNFAIP2, UPF3A,
SERHL2, IFT140, AGRN, ZNF197, CSGALNACT1, DDX17, SOX11, LRCH3, ZNF146, ECSIT, MYH9, SEMA6A, MACF1, FN1, TAB1, CLEC16A, TNFRSF12A, RAD52, RAB11FIP3, IPO9, ADGRE5, ITGA3, ABCC9, ATP13A1, MTF2,
SOAT1, SYNE2, OAT, ZNF85, UPF2, PLA2G7, CHTOP, FABP7, MICALL1, ZNF37BP, WDR73, SLC12A2, SIN3B, LHCGR, TXN2, DNM1L, RHBDF2, NUMB, PRKCA, DYNC1LI2, ATP11B, PPT1, BBS7, ERBB2, FA2H,
RUFY3, C22orf46P, MORC4, SLC25A37, ZNF692, EIF3D, MCM5, GOLPH3, CDH5, NME6, FLNB, SUCLG2, DDX10, LILRA3, NSMCE4A, HMG20B, SLC8B1, MXRA8, C1QTNF3, REL, RRP12, SH2B1, PTCD3, SATB1, MAPK8IP3,
CST1, TCF7, HES1, ACP6, ABLIM1, MLST8, CCND1, SLC38A1, ZNF112, HELLS, TMEM255A, TMEM186, ERGIC2, MCM3AP-AS1, TULP3, ABCD4, TNRC6B, SPHK1, SCAI, RBFOX2, LSM14B, DZIP1, RXRG, PPARGC1A, ESF1,
ZNF334, HIF1A, ARHGEF10, DAP, LINC00115, PUS7, CAPRIN2, NUDT9, PLIN3, ZNF551, KCNA4, GALK2, PGF, SEC31B, RABEP2, HIVEP1, CALML5

Gene set: BRD-K00509345
